Set: ERBB2 OE HUMAN GSE3542 SAMPLE 191
Species: Homo sapiens
Database: KEA3, kinase perturbations GEO library
Content: genes that change after a single kinase is perturbed (GEO study)

Genes (346):
DNAJC2, ZNF267, PAK1IP1, LIN7C, TPTE, GNL2, SOX3, DBF4, GFRA1, IRS1, GREB1, THUMPD1, RMND1, XK, IRF7, CALB2, IGF1R, C2CD5, CDV3, AMIGO2, MYC, ADAM9, CPOX, SP3, PSPH,
DAAM1, NAA50, EGR3, RASGRP1, MSMB, MTCL1, LARP4, MYBL1, RSBN1, RRP15, MED17, OSBPL9, KLF10, NMRK1, DCPH1, ZNF107, CLIC3, FAM216A, EIF4E, RBM15, ERI2, MBNL2, NEK4, METAP1, ZZZ3,
ZNF146, MAD2L1, EIF2S3, MPHOSPH8, CCDC59, AGPAT5, MYNN, RHOBTB3, ZNF268, NEK7, INPP5F, TMPRSS3, WDR3, SLC7A2, RAB31, CAV1, SP110, RNF138, AREG, MRPL19, ZNF430, WWP1, SLC19A2, CHMP5, IFIH1,
BRWD1, CYP26B1, CDC20, ASPM, RANBP6, GET1, UBA5, RAP2C, ICE1, RBBP8, NUP107, EFHD1, CTR9, USP16, IFI44, PRMT3, RAD51AP1, DYNLT3, SKIC3, FHL2, UFM1, ASS1, UBA3, DEPDC1, TASOR2,
NOL8, RRN3, PMAIP1, LTN1, UBE2E1, CENPE, ARMCX5, MMD, SGK3, SNRPE, LOC100506935, TSEN2, PIK3C2A, AASDHPPT, HMGB2, ACTR6, FABP5, RIGI, PRSS23, CDKN1B, HERC2P9, CASP6, CBR4, BMERB1, ID2,
NARS1, PTBP2, MTERF3, ECT2, KATNBL1, IFIT1, USP1, SMC6, JAK2, DCK, STXBP3, NUPR1, SETMAR, SIAH2, TIA1, LRPPRC, FASTKD1, SACS, TAF2, UBL3, EFEMP1, EIF2AK2, NREP, GPER1, UPF3B,
GSTM3, GAR1, RAD21, OAS1, MGP, HLTF, SERPINA3, SS18, HERC6, CCT6A, ZNF273, NPY1R, PRPF38B, SLBP, RMC1, UTP14A, U2SURP, IFI6, PPP2R3C, ERBIN, MOCOS, RPAP3, XPOT, SPANXB1, KRR1,
ZNF91, TMED5, POLI, XPO1, RLIG1, IFI27, POLD2, ZMYM4, ATF1, TSPYL5, IFI44L, GULP1, CHD1, H2AJ, FMR1, TFPI2, NCAPG, ITPRID2, TMA16, SLC7A5, CAP2, INTS8, SLC25A24, FTO, SEH1L,
CHN1, ADD3, ABCE1, PLA2G12A, ZFAND1, SSB, ARMCX1, LAP3, RMI1, LPGAT1, PALLD, NUP43, PRKAR2B, SLC26A2, PPP1CB, MELK, RRN3P2, BMI1, MATN2, CELSR2, ZMYM1, ASCL1, NOC3L, EMC2, MTREX,
CAMSAP2, DLEU2, HSPA13, PDZK1, PRKD3, PGR, SEC24B, EIF1AX, TIPARP, NHERF1, TRMT61B, MAP4K3, MAGOH, HSPB8, HAUS3, TOPBP1, OSBPL8, LRRC40, HSPA4L, FNBP1L, JMJD1C, GPC5, FKTN, ELOVL2, THAP9-AS1,
DSG2, FAIM, DTL, KCTD3, CETN3, IFITM1, PUM3, MYB, DNAJB14, AMMECR1, IFIT5, MARCHF7, ZBTB10, PTGES, NETO2, IFRD1, TM4SF1, KIF5C, EOGT, BST2, STIL, KCNK15, RAP1A, PLOD2, ZNG1F,
ZCCHC2, ANXA3, BCLAF1, WDR43, FUBP3, PAXBP1, NRCAM, PUS1, PPID, MORC3, CCN5, SCAF8, STAG2, BUB1B, ELOVL6, SMAD7, SLC6A14, TUBB6, STK26, CCNL1, RPRD1A, NRIP1, SPIN1, ZNF84, PEG10,
SMARCA5, TRAK2, MTIF2, MPDZ, ZBTB11, ISG15, HIRA, TPD52L1, BARD1, TTK, DDX21, TOP2B, CALCR, STAT1, FZD6, ZNF43, ARHGAP29, LRIG1, LAMB1, ATP8B1, CEBPZ, PRELID3B, WIPF1, MSH2, AIRIM,
ATAD2B, AGL, TOP2A, ADIPOR2, FBXO5, PLSCR1, VPS4B, AOPEP, ZNF652, TCN1, AIMP1, NOL11, DDX60, SINHCAF, FLNB, IFT57, ATR, USP25, NAA15, ZNF140, COL9A3
